Set: NEK6 knockdown 96h HA1E
Species: Homo sapiens
Database: Enrichr library L1000 Kinase and GPCR Perturbations
Set type: genes differentially expressed after knockdown, knockout, mutation or overexpression of the named gene
Resource: https://clue.io/

Up-regulated or higher (300):
ADGRV1, URB1, ANP32CP, LGALS13, APC2, ESRRA, PAK1, KLHL36, CES1, SORBS2, TBC1D1, HOXA2, RCVRN, WASL, FLJ21369, TACR3, CPLANE1, SPG21, SPAG11B, TNFSF11, CATSPERG, KCTD15, GREM2, NOS2, ZFP2,
MKRN7P, LY6G5C, ETFA, ST3GAL6, ZNF780B, SLC6A11, PRKG1, FAM215A, ZNF667, SLC26A1, CDADC1, GTPBP10, AGGF1, XPNPEP1, GPATCH2, GAD2, KCNB2, PSG6, NYX, ZNF395, PIBF1, EEA1, CYB5A, LOC145678, LINC00474,
LFNG, TRPC7, MAGIX, LOC100287387, CNIH1, LOC729799, AVEN, PYY, AKAP5, OR7A10, GPR137, LCP1, GUCY1A2, TRIP11, ERN1, THPO, LOC284244, ME2, SPO11, PAX3, PAPOLB, MRPL2, FCHO1, DKFZP434C153, FABP1,
MCHR1, CRYBG2, PURG, CCNB1, FANCE, CACNB2, CSRNP3, PPP2R5A, DNAH9, CYSLTR1, MED4, DUOX1, LRRTM4, HRH4, NR0B2, VN1R1, CSPG4, ADAM29, RAP1B, HMGA2, CSNK2A2, PRMT2, CAPN15, INSL5, STAMBPL1,
DLG2, MYO19, ANKMY1, TSKS, IFNA5, ERI3, LRRC23, MIR9-1HG, SNX29, APC, SERPINI2, ADAM7, IL9R, POLD4, FRAS1, SPATA31F2P, B3GALT5, ELOC, ARL15, ALLC, OTULINL, SPAM1, PRKAG2, CDH19, ZNF702P,
C10orf95, PPEF2, AFF3, FCHSD2, HDGFL3, GLI2, FBXO4, PTGS2, BCAN, ITPR1, MGC2889, SLC2A2, HLA-DRA, INVS, SLC1A4, ARHGEF4, CDON, ONECUT2, CAPN11, PGAP6, LRRN2, XCR1, SPATA1, KCNJ13, RAD21L1,
GFOD3P, ARHGAP28, FGF20, TAS2R16, MEOX2, DYNC2I1, RNLS, ACTL6A, CAVIN1, PHLPP1, TMC7, BRAF, SEMA3D, EPPIN, FUBP3, ABHD6, MCPH1, MAP3K11, NR2C2, PAQR5, RARS2, EMX1, KIF13A, DNAJC3, KLHL9,
FERRY3, ZNF695, CYB561, INTS11, SRI, RAB40AL, DUSP21, MGMT, PMS2P4, SUCLG1, USP36, FMO5, EZR, ZNF41, ST14, GPR85, WRNIP1, TBC1D22B, KIF16B, CDS1, AFAP1, MAGEB4, CRISP1, FLT1, LOC100131298,
SPATA6L, HIF3A, SLC8A1, SLC25A30, TEP1, ACOXL, NACA, ZBTB7C, DNASE1, WNT8B, INSL6, MTCL2, RAPGEF1, PRICKLE3, NMBR, IFNA2, BNC1, LPCAT4, HCG4B, GRK1, GARNL3, ASMTL-AS1, TELO2, TSSK2, ARMH3,
CYRIB, ZNF355P, ALOX5, VPS53, CDKN2A-AS1, IFT56, ZNF174, HSD3B1, TRMT2A, MTMR8, CSTA, ZNF343, VAV2, VPS54, HEY2, MBNL3, CACNA1E, COQ8B, TRIM46, PPP2R2B, CDKL3, NPVF, CTRC, MTAP, NR1H3,
MAPK8IP3, ZNF471, IKZF3, TAS2R8, OR2B6, TRAF3, CHRNA10, CTNND2, CCDC51, NFATC4, CRYBA4, ARHGAP35, TTC22, EIF3A, MTNR1A, RAB40A, GABRA4, CFAP44, PARK7, CEBPG, TAF4B, GMIP, ERC1, TP63, DHX34,
S100A12, AP4E1, B4GALT7, PACS1, THRA, NTF3, MYCNOS, ZNF573, FOS, HOOK2, EMC7, FRMD4B, TRPC4, PITPNM3, DELEC1, HCRTR1, USP6NL, FAM13C, PTGES, ACTR8, SNAP29, PDHA2, CASS4, MTMR7, TBX10

Down-regulated or lower (300):
AAAS, ABCB9, ABCC10, ACKR1, ACSM3, ACTL7A, ADAM19, ADAM9, ADGRG6, ALG3, ANXA7, AQP6, ARNT, ART1, ASAH1, ASAP1-IT1, ASAP3, ASIC4, ASL, ASTE1, ATG13, ATP6V0A1, ATP6V1A, ATXN7L3B, BAZ2A,
BCKDHA, BCL2L2, BIRC5, BMI1, C2orf72, C4BPA, C6orf47, CAMK1D, CAMK2G, CASR, CCDC87, CCKAR, CCNC, CCT2, CCT3, CD180, CDC42EP2, CDC7, CDH15, CDKN2A, CELSR3, CHMP1A, CILP, CNTN2, COA7,
COG4, COMMD9, CPA4, CREB3L1, CRTC1, CSF2, CTCF, CTDSP1, CTNNA3, DCHS2, DDX47, DIO1, DKFZP434A062, DNAJA4, DRD2, DRP2, DST, DTX2P1-UPK3BP1-PMS2P11, DYNC1LI1, EDC4, EEF1B2, EEF1G, EMC1, EXOSC7, F2RL3,
FAM131B, FAM153A, FBL, FGF23, FUS, FXR2, GAN, GEMIN2, GFRA3, GGA2, GJA1, GMEB1, GMPS, GNRH2, GPR21, GPR31, GPR45, GPS2, GRIP2, HAL, HCFC1, HECW1, HLA-DMB, HLA-DQA1, HLA-F-AS1,
HNF1B, HNRNPC, HS3ST2, HUS1, IFT122, IL19, INPP5J, INPP5K, IPPK, KANK2, KCTD2, KHDRBS1, KIF15, KLF17P1, KLHL25, KRR1, KRT84, KRT9, KSR1, LBR, LENEP, LGALS14, LINC01963, LMNA, LOC100129648,
LOC730227, LOC79999, LRFN4, LRIF1, LRRFIP2, LSM14B, MAGED2, MC1R, MED16, MED31, MFSD1, MICU1, MOGAT2, MPPED1, MRFAP1L1, MRPS18B, MSL3, MUC8, MYF5, MYG1, MYH14, NDUFS2, NIPAL3, NKTR, NME1,
NPFFR1, NPHS1, NPY5R, NR3C1, NRDC, NRF1, OR7A17, OXSR1, P4HA1, PADI1, PAPOLG, PARPBP, PARVB, PCNX2, PCNX4, PDCD6IP, PFAS, PFKFB4, PGK1, PGLYRP4, PHLDB1, PI4K2A, PI4KB, PIGV, PITX3,
PLA2G6, PLK1, PNPLA3, POLDIP3, POLR2K, PPIH, PPM1G, PPP3CB, PPT2, PQBP1, PRKAR1B, PROP1, PRR34, PRSS22, PRX, PSG7, PTAFR, PTBP1, PTENP1, PTGER1, PTPN2, PYCR1, RARRES2, RB1CC1, RBP3,
RCC1L, RCHY1, RFC2, RHBDD3, RHPN1-AS1, RMND5B, RNF185, RNF39, RNF5, RPL10L, RPL13A, RPL22, RPL32, RPL7A, RPLP0, RPS10, RPS18, RPS2, RPS27, RPS29, RPS4X, RPS6KB1, SAFB, SAP18, SARDH,
SART3, SCGB1D2, SDC1, SELP, SEMA4F, SEMA6C, SERP1, SETD1A, SETD1B, SGSM2, SH2B1, SLC11A2, SLC22A13, SLC22A14, SLC25A36, SLC37A4, SLC39A2, SLC41A3, SLC68A1, SLC9A5, SMG8, SNRPC, SNX6, SOCS7, SPAG7,
SPRED2, SSNA1, ST6GAL1, STAC, STAG2, STIL, STUB1, STXBP2, SUPT4H1, SYCP1, SYMPK, SYNGR3, TBC1D19, TBX6, TEAD1, TEDAR, TEX10, TEX13B, TFAP4, TIA1, TMEM209, TMEM248, TMEM260, TRAM1, TRIM62,
TRIM66, TRIP12, TRMT5, TSPAN9, TTC23, USP8, VGLL4, VPS39, VWA7, VWA8, WDR11, WDR59, XPO7, YBX3, YEATS2, YOD1, ZC3H7A, ZC4H2, ZDHHC7, ZNF292, ZNF335, ZNF79, ZNHIT1, ZSWIM8, ZZEF1
